Organism: Homo sapiens
Source: Harmonizome dataset Carcinogenome Chemical Perturbation Carcinogenicity Signatures
Set type: small molecule perturbation
Association: gene-small molecule perturbation associations by differential expression of gene following small molecule perturbation
Measurement: gene expression by L1000 assay

Increased expression (30):
- PPARG (peroxisome proliferator activated receptor gamma)
- FZD7 (frizzled class receptor 7)
- UBQLN2 (ubiquilin 2)
- HERC6 (HECT and RLD domain containing E3 ubiquitin protein ligase family member 6)
- HOXA10 (homeobox A10)
- NOTCH1 (notch receptor 1)
- NUDT9 (nudix hydrolase 9)
- LCN2 (lipocalin 2)
- MLLT11 (MLLT11 transcription factor 7 cofactor)
- TCTA (T cell leukemia translocation altered)
- CHN1 (chimerin 1)
- EPHB2 (EPH receptor B2)
- SMIM40 (small integral membrane protein 40)
- ABCC5 (ATP binding cassette subfamily C member 5)
- DIPK1A (divergent protein kinase domain 1A)
- TXNL4B (thioredoxin like 4B)
- RETREG3 (reticulophagy regulator family member 3)
- CCNF (cyclin F)
- MAP7 (microtubule associated protein 7)
- NANOS2 (nanos C2HC-type zinc finger 2)
- KCND1 (potassium voltage-gated channel subfamily D member 1)
- SLC4A1AP (solute carrier family 4 member 1 adaptor protein)
- JADE2 (jade family PHD finger 2)
- DDX42 (DEAD-box helicase 42)
- ACP2 (acid phosphatase 2, lysosomal)
- DUOX2 (dual oxidase 2)
- RPAP1 (RNA polymerase II associated protein 1)
- AFG2B (AAA ATPase AFG2B)
- CHRNA5 (cholinergic receptor nicotinic alpha 5 subunit)
- MAIP1 (matrix AAA peptidase interacting protein 1)

Decreased expression (24):
HSD17B11, PCNA, ENOPH1, CDC20, PPP2R3C, OXA1L, ITGAE, ZNF586, CDKN1B, C2CD5, FGFR4, NRIP1, HMGCS1, ZW10, MAPK13, CD320, MUTYH, TMC5, AGAP1, IST1, SLC41A3, CASP7, S100A9, TCERG1

Gene set: CRCGN013_HEPG2_24H:L04
p-nitroaniline 4.97 um perturbation at 24 h in HEPG2 (Carcinogenome)
